# CPC012 VCAP 6H-BRD-A16581344-10.0

Organism: Homo sapiens
Source: Enrichr library LINCS L1000 Chem Pert
Set type: genes differentially expressed after treatment with a drug or compound
Resource: https://clue.io/

Up-regulated or higher (24):
KYAT3 HRH3 DCTN5 GOSR1 ZSWIM1 APMAP CD84 BCAT1 CALM1 AAK1 DHRS2 HNRNPH2 FOXG1 CDC14B HEMK1 ZSCAN5A ESS2 ANGPTL2 BTC COL8A1 ATP13A1 HLA-DRA ARPC2 TMEM230

Down-regulated or lower (21):
INHBE NR0B2 COCH HTR5A RASA1 CEP72 NR0B1 NR4A3 CACNA1G PRKCI ETF1 IL22RA1 LPCAT4 CLCNKB CRELD2 EPS15 DPF2 CTTN KDM4A GMNN ADK
